# BRD-K14821540_-666_HEPG2_6.0_h_10.0_um

Organism: Homo sapiens
Source: Harmonizome dataset LINCS L1000 CMAP Signatures of Differentially Expressed Genes for Small Molecules
Set type: small molecule perturbation
Association: gene-small molecule associations by differential expression of gene following small molecule perturbation
Measurement: gene expression by L1000 assay

Increased expression (110):
- DUSP1 (dual specificity phosphatase 1)
- ABCC4 (ATP binding cassette subfamily C member 4 (PEL blood group))
- MBNL1 (muscleblind like splicing regulator 1)
- KRT6B (keratin 6B)
- TFPI2 (tissue factor pathway inhibitor 2)
- TIPARP (TCDD inducible poly(ADP-ribose) polymerase)
- TUBB2A (tubulin beta 2A class IIa)
- CA2 (carbonic anhydrase 2)
- IKZF1 (IKAROS family zinc finger 1)
- H1-0 (H1.0 linker histone)
- STK17A (serine/threonine kinase 17a)
- CENPU (centromere protein U)
- VLDLR (very low density lipoprotein receptor)
- 1060P11.3
- EGR2 (early growth response 2)
- NPY (neuropeptide Y)
- IRS2 (insulin receptor substrate 2)
- SFRP1 (secreted frizzled related protein 1)
- ATF1 (activating transcription factor 1)
- ARPP19 (cAMP regulated phosphoprotein 19)
- LCN2 (lipocalin 2)
- FHL2 (four and a half LIM domains 2)
- TANK (TRAF family member associated NFKB activator)
- S100A7 (S100 calcium binding protein A7)
- ISYNA1 (inositol-3-phosphate synthase 1)
- HES1 (hes family bHLH transcription factor 1)
- HERPUD1 (homocysteine inducible ER protein with ubiquitin like domain 1)
- LDLR (low density lipoprotein receptor)
- SIRT1 (sirtuin 1)
- IER2 (immediate early response 2)
- PHLDA2 (pleckstrin homology like domain family A member 2)
- KDM7A (lysine demethylase 7A)
- CD9 (CD9 molecule)
- IFRD1 (interferon related developmental regulator 1)
- TRIB3 (tribbles pseudokinase 3)
- EGR3 (early growth response 3)
- IER3 (immediate early response 3)
- H2AC25 (H2A clustered histone 25)
- USP15 (ubiquitin specific peptidase 15)
- SNAP25 (synaptosome associated protein 25)
- SERPINE1 (serpin family E member 1)
- SCG5 (secretogranin V)
- GMPR (guanosine monophosphate reductase)
- NCK1 (NCK adaptor protein 1)
- PLAT (plasminogen activator, tissue type)
- FOXO3 (forkhead box O3)
- CPM (carboxypeptidase M)
- GREM1 (gremlin 1, DAN family BMP antagonist)
- BRD4 (bromodomain containing 4)
- KRT14 (keratin 14)
- CLEC11A (C-type lectin domain containing 11A)
- ZFP36 (ZFP36 zinc finger CCCH-type)
- GALNT12 (polypeptide N-acetylgalactosaminyltransferase 12)
- LTF (lactotransferrin)
- JUNB (JunB proto-oncogene, AP-1 transcription factor subunit)
- MTHFD2 (methylenetetrahydrofolate dehydrogenase (NADP+ dependent) 2, methenyltetrahydrofolate cyclohydrolase)
- EGR1 (early growth response 1)
- MAFF (MAF bZIP transcription factor F)
- CHIC2 (cysteine rich hydrophobic domain 2)
- GCC2 (GRIP and coiled-coil domain containing 2)
- CASP3 (caspase 3)
- CD52 (CD52 molecule)
- ELF1 (E74 like ETS transcription factor 1)
- NET1 (neuroepithelial cell transforming 1)
- APOBEC3B (apolipoprotein B mRNA editing enzyme catalytic subunit 3B)
- MMP12 (matrix metallopeptidase 12)
- GABRP (gamma-aminobutyric acid type A receptor subunit pi)
- XBP1 (X-box binding protein 1)
- MYC (MYC proto-oncogene, bHLH transcription factor)
- VEGFA (vascular endothelial growth factor A)
- GLS (glutaminase)
- RYBP (RING1 and YY1 binding protein)
- NFE2L2 (NFE2 like bZIP transcription factor 2)
- S100P (S100 calcium binding protein P)
- PPM1B (protein phosphatase, Mg2+/Mn2+ dependent 1B)
- NFIL3 (nuclear factor, interleukin 3 regulated)
- CYP1B1 (cytochrome P450 family 1 subfamily B member 1)
- HBP1 (HMG-box transcription factor 1)
- GULP1 (GULP PTB domain containing engulfment adaptor 1)
- GEM (GTP binding protein overexpressed in skeletal muscle)
- MTSS1 (MTSS I-BAR domain containing 1)
- LIF (LIF interleukin 6 family cytokine)
- BACE2 (beta-secretase 2)
- FOSL1 (FOS like 1, AP-1 transcription factor subunit)
- PTPRC (protein tyrosine phosphatase receptor type C)
- ATF3 (activating transcription factor 3)
- ZFAND6 (zinc finger AN1-type containing 6)
- CEP15 (centrosomal protein 15)
- FOSB (FosB proto-oncogene, AP-1 transcription factor subunit)
- AUH (AU RNA binding methylglutaconyl-CoA hydratase)
- ALDH1A3 (aldehyde dehydrogenase 1 family member A3)
- PPP1R15A (protein phosphatase 1 regulatory subunit 15A)
- NR4A2 (nuclear receptor subfamily 4 group A member 2)
- DDIT4 (DNA damage inducible transcript 4)
- RND3 (Rho family GTPase 3)
- NT5E (5'-nucleotidase ecto)
- NR4A3 (nuclear receptor subfamily 4 group A member 3)
- ARID5B (AT-rich interaction domain 5B)
- FST (follistatin)
- NR4A1 (nuclear receptor subfamily 4 group A member 1)
- PTP4A1 (protein tyrosine phosphatase 4A1)
- RGCC (regulator of cell cycle)
- CDKN2AIP (CDKN2A interacting protein)
- ARHGEF2 (Rho/Rac guanine nucleotide exchange factor 2)
- SMAD3 (SMAD family member 3)
- BTG3 (BTG anti-proliferation factor 3)
- SYT1 (synaptotagmin 1)
- DDIT3 (DNA damage inducible transcript 3)
- TRIM2 (tripartite motif containing 2)
- ELOVL5 (ELOVL fatty acid elongase 5)

Decreased expression (63):
CHPT1, MARCKS, OPHN1, RPS11, C6orf62, FXYD6, ADIRF, FKSG49, SET, PXMP2, FPR1, TLR4, PSPH, FCN1, CD163, PLK1, RPL27A, DHRS2, TNFSF10, TGFBR2, CYBB, RPLP2, FCGBP, CYP4B1, SORL1,
NT5DC2, ATP6V0E2, TUBB, AK1, ALOX5AP, ODAM, RPL38, EIF4B, CEBPA, BLCAP, TRIL, SERPINA1, EIF5A, YWHAE, RNF128, TBC1D9B, CD93, TNNT1, VCAN, SLC39A8, PLA2G2A, CPVL, POLR2L, CD14, HACD3,
SMARCD2, KIF5C, METRN, TIMM22, FN1, PIP, MAFB, KCTD12, B3GNT1, ATP6V0E1, TNNC1, HBB, GASK1B
